Organism: Homo sapiens
Source: CM4AI KOLF21J CRISPRi Gene Perturbation Atlas, Harmonizome

Up-regulated genes (232):
SDHB DNASE1L2 C20orf203 FEN1 NDUFB11 CELF6 OAT COL11A2 ADGRG3 CDC123 KRT16 HNRNPA1L3 FNTB FGG TM2D3 CAPN9 SMCO1 SPEM1 CDC20B KCNH3 ISLR SPATA46 CHCHD7 TMPRSS11D WDPCP
GRXCR1 METTL21C ISL2 TGM6 ABI1 RHEX ERICH4 CCDC190 BRDT CALHM1 NDP ZNF230 CYP2C18 OR9Q1 SETD1B MAGED4B TBC1D9 CLDND2 ARSH VWA3B CNR2 ATP5F1D NAT16 HRH1 SBSN
PTPRC REL OR7C1 ABCG8 ACSL6 IRF5 CES3 GOLGA8N SLC28A3 LILRB5 OXGR1 SV2B CLDN9 MYOC CHGA ANKRD55 PRSS50 RAD9B SOSTDC1 ZFP30 DIPK2B CFAP47 PAX8 IDI2 ATP10B
PSD2 PCDHGA3 PATE2 ADGB UGT1A7 LPO CLCNKB RNF113B ADGRB1 PHKG1 GCNT3 RTL9 NELFCD SNX15 SGCA NPHS2 SMAD4 PEAR1 LOC124900192 ZNF257 CIMAP3 TPRX1 GSDMC PRRT1B STRC
BMP8B GPR21 RGS4 NANOS3 SYNE1 BTG4 ADGRF4 NEUROD2 ZMYND10 MAMLD1 ERN2 SPDYE2B PARP12 C15orf62 MS4A15 SLC9A3 DDX27 TEKT5 ACKR3 PRSS41 P2RY8 CD27 IZUMO4 PCDHB9 VSTM2A
TMEM86A IL5RA H4C4 LDHAL6A MYOZ2 SETSIP WFDC8 TSGA13 ITGB3 RIMBP2 SLC6A3 VGLL4 SLC26A7 KIF7 ATAD5 PCDHGA4 CSTA RGSL1 DMTN SLC10A6 RHCG CREB3L3 SOWAHA CFB CALML6
DAPP1 S100A5 ADAM2 MYOT TEX53 SOX1 PYGO1 HS3ST6 TSSC4 SOST GPR150 DEPDC5 CBLN2 ASB10 PFDN4 C5AR1 PRDM12 OIT3 CCN5 CFI ABCC11 TRAPPC13 BEST3 BRF2 NRAP
OR10A6 LRRC74A TIE1 KCNA2 GGT5 VAV1 GLT1D1 ALG13 HGD MOS AVP TTC36 MSX2 LRRN4CL IP6K3 MRPL3 UTS2R KDR DYNLL2 ZNF93 PAX9 CWC15 PAX5 PCDHA9 SIGLECL1
NR3C2 HAUS8 ARHGDIG RAG2 ADAMTS9 DRD2 OLFML3 SDC3 ZNF74 MCHR2 NAPSA IGLL1 ITGB2 H2BC12 HCK ASTL AKR7A3 PANX3 DMRT2 GYPB LBHD1 HAO2 LRIT3 FAM3D PRSS33
CLDN34 RXFP2 SLC6A18 LOC124906010 AMIGO3 ANKK1 MRAS

Silenced gene: ZNF827
